Gene list: neurofibromatosis DOID-8712 mouse GSE29343 sample 670
Species: Mus musculus
Database: Enrichr library Disease Perturbations from GEO
Study: GSE29343
Set type: genes differentially expressed in disease samples or models against controls
Resource: http://www.ncbi.nlm.nih.gov/geo/

Up-regulated or higher (458):
H2-L, Rpl3, Arxes2, Bhlha15, Cpa1, Sgce, Id2, Cfd, Agpat2, Prkar2b, Zg16, Gsn, Anpep, Chrdl1, Crtap, Reg1, Spon1, Susd2, Sp100, Sycn, Slc25a10, Gm5859, Mup2, Adrb3, Cd52,
Cuzd1, Nupr1, Hacd2, Tkt, Gatm, Serpini2, Pygl, Chst1, Cp, Cmklr1, Acaca, D17H6S56E-5, Strip2, Fyb1, Gm21953, Mertk, Cd209c, Mest, Mmd, Adipoq, Pttg1ip, Sult5a1, Mmp19, Fmo1, Arhgap32,
Bscl2, Pde3b, G6pd2, Tcn2, Lipe, Cachd1, Wfdc18, Arsb, H2-Q7, Sulf2, Mfap2, Cpb1, Mpeg1, Reck, Plekha6, Gpc3, Lcp1, Lilrb4b, Tff2, Laptm5, Svep1, Zim1, Il1rl2, Prg4, Rbp4,
Lgals3, Map7d3, Adam23, Tmem176a, Thrsp, Spink1, Cxcl9, Acsm5, Mgp, Ifngr1, Pnliprp1, Pdia2, Lgals9, Dnaaf9, Alcam, Ntrk2, Dlk1, Mrap, Dgat2, Rab3d, Cpt1a, Ca5b, Pgrmc1, Hsd11b1, Capn6,
Layn, Tap1, Ptprc, Pappa, Sfxn1, Phxr4, Prss3, Try4, Slc27a1, Ppp2r1b, Naalad2, Cyth3, P2rx4, 4930578G10Rik, Itih5, Mup6, Cyp2e1, Meis2, Antxr1, Tmem119, Cela1, Mmp2, Gm2192, Cpa2, Clec9a, Plxdc2,
Peg10, Olfml3, Psat1, Edem2, Elovl6, Mc2r, Gbp6, Septin6, Slc9a9, Postn, Glb1l2, Cyb5a, Scd1, Cd180, Fst, H2-Ob, A530016L24Rik, Ces1f, Acp5, Ndn, Man2a1, Smoc1, Egfr, Agmo, Prss1,
Ear10, Muc1, Ccnd2, Rab7b, Cdo1, Naaa, Por, Ifi205, Pcdh7, Mgst1, Retn, Tmem176b, Reg3d, Fabp4, Dgat1, Rasd1, Adamts12, Ifi203, Cebpa, Lbh, Nucb2, Ccl5, Lum, Sntb1, Cyp2f2,
Hamp2, Iapp, Dap, Peg3, LOC100048884, Man1a, Myoc, Lrp1, Pdia3, Try5, Nnmt, Cfh, Pmp22, Penk, Lrrc17, Mup4, Klk1b4, Clmp, Lrmda, Ccl17, Lamb1, Ly6e, Enpep, Cers6, Irf4, Fcgr2b,
Fads2, Gp2, Klk1, St3gal4, Prss1l, Trarg1, Cpa3, Mup7, Emp1, Chst2, Pate11, Slc44a3, Meox2, Enpp2, Colec12, Slc1a3, Olfml1, Pparg, Sh3d19, Atp8b1, Aldh1l1, Ang, Amy2a5, Fads3, Abca8b,
Trf, Mt2, Ggt5, Klk1b21, Nmb, Slc16a7, Mir703, Col6a3, Slc25a1, Hcar1, Ms4a4d, Gal, Nrg4, C1s1, Pcbd1, Eps8, Abi3bp, Scara3, H2-T23, Klk1b5, Clmn, Rnase1, Gnai1, Prss3l, Eif2ak3,
Ptgfr, Unc93a2, Cd53, Elapor1, Abca9, Fnbp1, Dock11, Dram1, Slamf7, Slc1a5, G6pdx, Rtl8c, Oasl2, Adh1, Mup1, Sh3bgrl3, Dab2, Edem1, Gm5409, Serpinf1, Meg3, H2-DMb2, Gstt3, Sema5a, Apoe,
Tram1, Dmbt1, Ctrl, Abca1, Negr1, Serpina3c, Ifnar2, Glb1, Lgals3bp, Spock2, Ms4a6c, Ero1b, Tlcd1, Xist, Abca6, Orm3, Apod, Pygb, Htra3, Serpine1, Tfpi, Reep6, Ucp2, Clec1a, Ins1,
Krt18, Dock10, Gm3892, Gm3893, Steap4, Plekhh2, Shisa5, Pnlip, Cdh11, 4930466F19Rik, Prss2, Pcolce, Aldh3b3, AI607873, Slit3, Mrc2, Nid1, Ctrc, Nid2, Il2rg, Podn, Clps, Cidec, Fbln7, Rab34,
B3galt2, Sigmar1, Opn3, Amy2a4, Ifi27l2a, Ifi30, Arpc1b, Aldh3b2, Crip3, Actc1, Rhoj, Ttn, Pdcd4, Ccl11, Bmper, Serp1, Boc, Tmem43, H2-K1, Acss3, Cytip, Cd74, Abca8a, Crispld1, Plagl1,
H2-DMa, Tmed6, Ctrb1, Smoc2, Serpinb1a, Scn7a, Cd1d1, Cel, H2-Eb1, Gpr141b, Lvrn, Elovl5, Col15a1, Orm1, Naip7, Wipf1, Apobec3, Pla2g1b, BC034902, Bgn, Try10, Slc36a2, Gdf10, Cela2a, 2010016I18Rik,
Ebf1, Sult1a1, Reg2, Hmgcs2, Agtr1a, Gsta3, Il2rb, Frmd4b, Gstt2, Gpx8, Fads1, Gpat3, C1rb, Cela3b, H2-Aa, Adgrg2, Sfrp1, Adamtsl3, Antxr2, Prlr, H2-T25, Chn1, Rassf2, Pdgfra, Alb,
Prss3b, Ear2, Igsf10, Apoc3, E330013P04Rik, Fasn, H2-Ab1, Gm3579, Rbm47, Acly, Vipr2, Klrb1b, Pnliprp2, Gbp11, Ptges, Dpep1, Plin1, Gulp1, Bmp5, Mup20, Col14a1, Fxyd5, Adig, Irf7, Krt8,
Cckar, Cd209a, Pln, Sostdc1, Asns, Fah, Ly86, Acvr1c, Gcg, C3, F3, A530053G22Rik, 4933409K07Rik, Srpx, Maged1, Etv1, Mt1, Hp, Hsd17b12, Gm2a, Pck1, Ednra, Lrp3, Igf1, Lgals12,
Aoc3, Vim, Ifi211, Cygb, Grn, Meox1

Down-regulated or lower (142):
- 3425401B19Rik (RIKEN cDNA 3425401B19 gene)
- 6430571L13Rik (RIKEN cDNA 6430571L13 gene)
- Acsl3 (acyl-CoA synthetase long-chain family member 3)
- Ahsp (alpha hemoglobin stabilizing protein)
- Alas2 (aminolevulinic acid synthase 2, erythroid)
- Aldh1a1 (aldehyde dehydrogenase family 1, subfamily A1)
- Ankrd2 (ankyrin repeat domain 2)
- Arhgap20 (Rho GTPase activating protein 20)
- Arpc5l (actin related protein 2/3 complex, subunit 5-like)
- Asb11 (ankyrin repeat and SOCS box-containing 11)
- Asb12 (ankyrin repeat and SOCS box-containing 12)
- Asb2 (ankyrin repeat and SOCS box-containing 2)
- Atf3 (activating transcription factor 3)
- Bex1 (brain expressed X-linked 1)
- Ca1 (carbonic anhydrase 1)
- Camk2b (calcium/calmodulin-dependent protein kinase II, beta)
- Casp12 (caspase 12)
- Ccne2 (cyclin E2)
- Ccrl2 (C-C motif chemokine receptor-like 2)
- Cdc42ep3 (CDC42 effector protein 3)
- Chac1 (ChaC, cation transport regulator 1)
- Chrac1 (chromatin accessibility complex 1)
- Cidea (cell death-inducing DNA fragmentation factor, alpha subunit-like effector A)
- Cish (cytokine inducible SH2-containing protein)
- Cnksr1 (connector enhancer of kinase suppressor of Ras 1)
- Csrp3 (cysteine and glycine-rich protein 3)
- Ddah1 (dimethylarginine dimethylaminohydrolase 1)
- Ddx3y (DEAD box helicase 3, Y-linked)
- Dhrs7c (dehydrogenase/reductase 7C)
- Dph3 (diphthamine biosynthesis 3)
- Dusp10 (dual specificity phosphatase 10)
- Dusp26 (dual specificity phosphatase 26)
- Dusp8 (dual specificity phosphatase 8)
- Eda2r (ectodysplasin A2 receptor)
- Eif2s3y (eukaryotic translation initiation factor 2, subunit 3, structural gene Y-linked)
- Epm2a (epilepsy, progressive myoclonic epilepsy, type 2 gene alpha)
- Fbxo32 (F-box protein 32)
- Gadd45b (growth arrest and DNA-damage-inducible 45 beta)
- Glrx (glutaredoxin)
- Gm12238 (predicted gene 12238)
- Gypa (glycophorin A)
- Hba-a1 (hemoglobin alpha, adult chain 1)
- Hbb-b1 (hemoglobin, beta adult major chain)
- Hbb-bt (hemoglobin, beta adult t chain)
- Hbegf (heparin-binding EGF-like growth factor)
- Homer1 (homer scaffolding protein 1)
- Hoxc10 (homeobox C10)
- Hs3st5 (heparan sulfate (glucosamine) 3-O-sulfotransferase 5)
- Hspa1l (heat shock protein 1-like)
- Hspb7 (heat shock protein family B (small) member 7)
- Jun (Jun proto-oncogene, AP-1 transcription factor subunit)
- Kbtbd13 (kelch repeat and BTB (POZ) domain containing 13)
- Kcnj2 (potassium inwardly-rectifying channel, subfamily J, member 2)
- Klhl30 (kelch-like 30)
- Klhl38 (kelch-like 38)
- Lrrc2 (leucine rich repeat containing 2)
- Mapda (N6-Methyl-AMP deaminase)
- Mapk12 (mitogen-activated protein kinase 12)
- Mc5r (melanocortin 5 receptor)
- Med31 (mediator complex subunit 31)
- Mir133a-2 (microRNA 133a-2)
- Mir683-1 (microRNA 683-1)
- Mrgprh (MAS-related GPR, member H)
- Mrpl22 (mitochondrial ribosomal protein L22)
- Mss51 (MSS51 mitochondrial translational activator)
- Mtln (mitoregulin)
- Mtx2 (metaxin 2)
- Myadml2 (myeloid-associated differentiation marker-like 2)
- Myh7 (myosin, heavy polypeptide 7, cardiac muscle, beta)
- Myl2 (myosin, light polypeptide 2, regulatory, cardiac, slow)
- Myl3 (myosin, light polypeptide 3)
- Mylk2 (myosin, light polypeptide kinase 2, skeletal muscle)
- Myoz2 (myozenin 2)
- Napb (N-ethylmaleimide sensitive fusion protein attachment protein beta)
- Ndufa1 (NADH:ubiquinone oxidoreductase subunit A1)
- Ndufaf4 (NADH:ubiquinone oxidoreductase complex assembly factor 4)
- Ndufaf5 (NADH:ubiquinone oxidoreductase complex assembly factor 5)
- Neto2 (neuropilin (NRP) and tolloid (TLL)-like 2)
- Nexn (nexilin)
- Ngp (neutrophilic granule protein)
- Nme6 (NME/NM23 nucleoside diphosphate kinase 6)
- Nos1 (nitric oxide synthase 1, neuronal)
- Nqo1 (NAD(P)H dehydrogenase, quinone 1)
- Ntmt2 (N-terminal Xaa-Pro-Lys N-methyltransferase 2)
- Nudt10 (nudix hydrolase 10)
- Nrp (neural regeneration protein)
- Otub2 (OTU domain, ubiquitin aldehyde binding 2)
- Otud1 (OTU domain containing 1)
- Pde4b (phosphodiesterase 4B, cAMP specific)
- Pdzrn3 (PDZ domain containing RING finger 3)
- Pex7 (peroxisomal biogenesis factor 7)
- Phf7 (PHD finger protein 7)
- Plaat1 (phospholipase A and acyltransferase 1)
- Pld5 (phospholipase D family member 5)
- Polb (polymerase (DNA directed), beta)
- Popdc3 (popeye domain containing 3)
- Ppbp (pro-platelet basic protein)
- Ppp1r27 (protein phosphatase 1, regulatory subunit 27)
- Qtman (queuosine-tRNA mannosyltransferase)
- Rasd2 (RASD family, member 2)
- Rbm20 (RNA binding motif protein 20)
- Rdh14 (retinol dehydrogenase 14 (all-trans and 9-cis))
- Rex1bd (required for excision 1-B domain containing)
- Rnf126 (ring finger protein 126)
- Rnf128 (ring finger protein 128)
- S100a8 (S100 calcium binding protein A8 (calgranulin A))
- Satb1 (special AT-rich sequence binding protein 1)
- Sema3c (sema domain, immunoglobulin domain (Ig), short basic domain, secreted, (semaphorin) 3C)
- Sfrp5 (secreted frizzled-related sequence protein 5)
- Sh3bgr (SH3-binding domain glutamic acid-rich protein)
- Six4 (sine oculis-related homeobox 4)
- Slc16a10 (solute carrier family 16 (monocarboxylic acid transporters), member 10)
- Slc37a4 (solute carrier family 37 (glucose-6-phosphate transporter), member 4)
- Slc4a4 (solute carrier family 4 (anion exchanger), member 4)
- Smim26 (small integral membrane protein 26)
- Smtnl2 (smoothelin-like 2)
- Smyd2 (SET and MYND domain containing 2)
- Snca (synuclein, alpha)
- Snord53 (small nucleolar RNA, C/D box 53)
- Snrpd2 (small nuclear ribonucleoprotein D2)
- Snrpn (small nuclear ribonucleoprotein N)
- Socs2 (suppressor of cytokine signaling 2)
- Tbc1d1 (TBC1 domain family, member 1)
- Tmem100 (transmembrane protein 100)
- Tmem117 (transmembrane protein 117)
- Tmem267 (transmembrane protein 267)
- Tnnc1 (troponin C, cardiac/slow skeletal)
- Tnni1 (troponin I, skeletal, slow 1)
- Trim63 (tripartite motif-containing 63)
- Tspan8 (tetraspanin 8)
- Ttll7 (tubulin tyrosine ligase-like family, member 7)
- Twf2 (twinfilin actin binding protein 2)
- Ucp1 (uncoupling protein 1 (mitochondrial, proton carrier))
- Uty (ubiquitously transcribed tetratricopeptide repeat containing, Y-linked)
- Vaultrc5 (vault RNA component 5)
- Vgll2 (vestigial like family member 2)
- Xirp1 (xin actin-binding repeat containing 1)
- Xtbd1 (XRN2 binding domain containing 1)
- Yipf7 (Yip1 domain family, member 7)
- Zfp874b (zinc finger protein 874b)
- Zfp943 (zinc finger prtoein 943)
- Zng1 (Zn regulated GTPase metalloprotein activator 1)
